Organism: Homo sapiens
Source: Enrichr library L1000 Kinase and GPCR Perturbations
Set type: genes differentially expressed after knockdown, knockout, mutation or overexpression of the named gene
Resource: https://clue.io/

Up-regulated or higher (300):
ABCC10, ACACA, ACKR5, ACSL6, ACTL7B, ADAM3A, ADARB1, AKAP9, ALDOA, ALX3, ALX4, AMZ2, ANP32CP, AP3B2, AP5M1, APOBR, ARHGEF15, ARR3, ASB8, ATG10, ATP11B, ATP5PF, AVPR1A, BCKDK, BID,
BPNT1, BRSK2, C5, C5AR2, C8G, CACNA2D1, CACNB3, CAMK1, CAPN2, CASP10, CBY1, CCAR2, CCDC81, CCDC87, CDK5, CDX4, CEND1, CHAT, CHRNA10, CLOCK, CNTN2, COPG2IT1, CRTAC1, CSNK2A2, CSPP1,
CTAG2, CUL7, CYBC1, DALRD3, DBT, DCUN1D1, DENND6B, DGCR8, DHCR7, DIO1, DIPK2B, DIS3, DNAJB14, DUSP6, ECI1, EEA1, EFNA1, EIF2AK1, ELOA2, EMC8, EMSY, EPB41L4A-DT, EXOSC1, EXT1, FBXO5,
FBXW10B, FCAR, FCGR2B, FICD, FLT4, FOXK2, FRMPD4, FSCN2, FUBP3, FXR1, GALNT8, GDF15, GNA15, GNAO1, GPC5, GPR45, GPR50, GPR85, GRAP2, GRIK1, GRM2, GSN-AS1, GTF2A1, GTF2F1, H4C13,
HCN4, HCRTR1, HERC2, HES2, HGS, HIKESHI, HMBOX1, HMGA1, HOXD1, HOXD3, HRH1, HSPA9, HSPB1, ICAM1, ICOSLG, IFNAR2, IGH, IL27RA, IMPG2, INTS7, INVS, IREB2, IRF4, IRF6, ITFG2,
ITGB1, JCAD, JPH3, KAT8, KATNIP, KCNA10, KCNH6, KDR, KIAA0319, KIAA0408, KIAA0930, KIF25-AS1, KLHDC2, KLHL24, KRT8, LAP3, LILRP2, LINC00574, LINC01558, LINC01711, LOC100170939, LOC100507164, LPAR2, LRRK1, LSM12,
LY6G5C, MAFF, MAGEB1, MAGIX, MAP4K3, MAPK8IP2, MAPKAPK3, MARCHF2, MC3R, MGAT3, MGMT, MID1, MINDY2, MIS18BP1, MMUT, MS4A6A, MT3, MTMR8, MTOR, MYCNOS, MYH4, NARF, NDRG4, NEUROD4, NFE2L2,
NOL4, NPFF, NPR1, NR2E3, NR5A1, OCM2, OGFOD1, OLA1, OR2F1, OR7E87P, ORC5, P2RY6, PAMR1, PART1, PCDHA2, PDC, PDE3A, PDE7B, PDP1, PELP1, PEX6, PHAF1, PHF10, PIK3C3, PIN1P1,
PKD1L1-AS1, PLA2R1, PLCH1, PNPLA4, POM121L2, PPARA, PPP4R2, PRAMEF12, PRCC, PRDM9, PRKAR1B, PRLR, PRMT8, PRP4K, PRPF40A, PRX, PTPRB, PXDC1, RAB35, RAB3GAP2, RAB6A, RAB9BP1, RARRES1, RARS2, RASAL2,
REEP2, RFX1, RGR, RNF19B, ROBO4, ROCK1, RXFP3, SAMD4A, SATB1, SDHD, SEMA3D, SEMA3F, SERGEF, SF3B2, SH2B1, SIRT5, SLC25A21, SLC48A1, SLC5A7, SLC68A1, SMC1A, SNAPC4, SNCB, SOS2, SRPK2,
SRSF11, SRY, SSB, SSH3, ST8SIA3, STEEP1, STXBP2, SYK, TAB1, TAF1B, TAF7L, TBC1D30, TBC1D31, TCIRG1, TCP10L, TEX13B, TH, THPO, TMOD3, TNFAIP1, TNFSF13, TNFSF18, TNP2, TOPORS, TRIM29,
TRMT9B, TUB, UBR2, VAMP1, VN1R1, WDR13, WRNIP1, ZBED4, ZBTB22, ZIC4, ZNF107, ZNF124, ZNF16, ZNF204P, ZNF280B, ZNF334, ZNF33B, ZNF355P, ZNF551, ZNF571, ZNF7, ZNF8, ZPR1P1, ZSCAN12, ZXDB

Down-regulated or lower (300):
NOC4L, RND3, KSR1, TM9SF3, SNX17, NT5E, CRTAM, IQCB1, TYRO3, NUCLEOLIN, TSC1, AMIGO2, UCHL3, ACHE, MVB12B, SARS1, LOXL2, KPNA2, USH1C, ZNF385D, ANXA2, TMEM121, ALKBH1, PDCD11, MAPKAP1,
HDDC2, TNFRSF1A, RASA1, ELK1, PI4KB, OSBPL1A, LOC100506571, PXDN, CHRNA4, R3HDM4, RGS13, AIMP2, TIMP1, CARD10, MTRR, RAB29, VDAC1, TOM1, SGK1, CD24, A2M, RMND5A, PPIB, RBM19, PTPA,
CNPY4, APEX1, MAP3K9, HIGD1A, FBXO38, SMAD1, SPON2, PDPK1, CTLA4, NARS1, C6orf47, GBA1LP, KLHDC4, NCOR2, LRRC31, HGF, LRTM1, VPS33A, UMPS, FOXM1, MYOG, TRBC2, STOML2, ZWINT, NIN,
GEM, ACADVL, NSA2, GLRX3, HSP90AA1, RPS7, TLR6, KRT81, HKDC1, WASF2, MCF2, NAP1L4, AAR2, BRF2, CUTC, DPY19L1, AVL9, INSL6, ACAD8, HAX1, PI4K2A, YIPF1, U2AF2, B4GALT4, OTUD3,
DCPS, GPKOW, LGALS1, PREX2, LSM1, RRM2, PARD3, GPATCH2, SLC3A1, CMAS, BARD1, LGALS4, RAD51AP1, ARMH3, LOC730227, POU2F1, CALB2, TNPO3, BLZF1, FPGS, SEPTIN9, ATP5MG, XPO6, TSC22D2, PRSS2,
RGCC, PRSS23, KCNJ16, MANBA, CABP2, DUSP3, ZNF219, BATF3, DPYSL4, NFIC, TSPAN12, BMP3, LRP5L, PIGR, PGPEP1, GLI1, CD9, ADGRE5, PNLIP, HSBP1, SREK1, PRSS3, DZIP3, LIMK1, ANXA1,
XYLT2, RBM34, SLC7A4, SCCPDH, MLF2, FKTN, CIAO2B, SCGB2A1, HGFAC, CCN2, BCKDHB, PUM3, DNAJC24, IPCEF1, NDUFB6, MAP3K6, HIF1AN, PSG4, MACROH2A2, ZC3H13, ADPRH, CEBPB, ASPH, POU5F1B, PPIEL,
LPAR4, SLC25A1, AOAH, ZNF324, GRTP1, UBE4B, PLA2G10, ZNF205-AS1, DIAPH3, GJA1, CDC25B, TMEM134, PDCD1, XPO4, PRKD1, KDM5D, HESX1, CPE, CREB3L1, PSMD9, DENND1B, RASGRP2, COQ3, KLHL7, POLR3G,
CACNG1, EIF4G2, THOP1, SETD1A, GALNT14, TCF15, PEG10, STRA6, TMPO, SND1, ASB1, SCTR, FAM186A, VPS26C, SCGB1D2, SYDE1, LDLR, UBE2H, KRT23, CCPG1, PLEKHA1, CD63, EGFR, KDM4D, CENPA,
C2orf42, FGF17, ZNF280A, EXOSC8, PLEC, MEIS2, GGA2, ROS1, CCDC9, LRRC20, MRPS34, TRAF3, EEF1AKMT2, KCNC2, MYOZ3, SDC1, COTL1, ADM, RPL6, SRSF7, COL4A1, CTSL, N4BP2L1, ABCB8, YAP1,
EPHA3, SLC38A1, RPS4Y1, SLC37A4, ITPKC, ADAMTS3, MYOF, CAV1, SLC35B1, TMEM132A, IDH1, PAICS, CLBA1, PLEKHA5, NECAB3, N4BP2L2-IT2, BORCS6, ALKBH4, GDF2, GNAS, NAGLU, SALL1, UBE2V2, NIT2, FANCC,
GADD45G, MRPL13, TRPC5, CDC14B, DPYSL2, GLI2, OPRK1, S100A3, POLR2L, CCT5, ERCC6L, RBMX2, DBI, GPD2, FKBP4, OR10C1, SNRPA, ANXA4, MOSPD2, DDX47, KRR1, SQSTM1, SELP, UBL4A, ATRAID

Set: PTGFR knockdown 96h A549
